Organism: Homo sapiens
Source: Harmonizome dataset CM4AI KOLF21J CRISPRi Gene Perturbation Atlas
Set type: gene perturbation
Association: gene-gene perturbation associations by differential expression of gene A following perturbation of gene B
Measurement: gene expression by RNA-seq

Increased expression (210):
CES3, CAMP, PRSS48, PCDHB6, PCDHB9, FOXA2, HES3, SSTR1, CNTNAP4, PPARGC1A, PLIN1, IL22RA1, CFHR3, ALB, ASB15, FAM167A, OR52H1, CTRC, ADGRE1, KNG1, CLEC19A, GJA10, HMX3, ITIH2, FAM9C,
KIAA1755, ABCC1, SGCA, PSD2, MS4A12, PRDM13, HLA-DRB5, TBATA, TRIM77, MS4A15, PPIAL4G, DLX4, S100A3, S100A5, GNRH2, LRRC61, CACNG3, RLBP1, FAM240A, PNLIPRP3, ACER1, ZNF229, OR2T8, FRG2C, KRT82,
SLC2A9, APOBEC3H, PNLIPRP2, CD300LF, BCL11B, ZNF593OS, CD8B2, RHEX, H2AC1, H2BC3, DIPK1C, ALPG, H1-6, OR52K2, ASB9, ANXA13, MAG, TEX101, PTPRH, SVEP1, RHOXF2, PRB4, RAB41, S1PR5, SPMIP11,
APOBEC1, ARMCX5-GPRASP2, HTR3B, ACE2, IL1RN, CCR4, PRR18, C1QTNF1, C1QL2, IL12RB1, EGR3, SLC38A8, SERINC2, DCT, GOLGA6A, MKRN3, LCN9, DCK, QNG1, CRYBB2, TRIM7, RSPH10B2, SUPT20HL1, EDN3, MR1,
AKR1B15, NIPAL4, PRTN3, SLC6A13, PPP1R14D, IGF2, DHH, TEX19, TEKT2, KCNN3, WNT7A, KLK7, CAGE1, KLK3, RANBP3L, IL9R, AMN, HTR1B, CLEC4C, CCL27, ASCL3, GH2, CHRM4, CNR2, TRIM50,
PATE1, CLCA2, NNMT, C22orf31, TMPRSS12, LHB, SLC36A3, ADRA1B, AMDHD1, GALNTL5, CHRDL2, POTEF, CLINT1, TSPAN16, IGIP, CALML5, LIMS3, MSMP, DEFB136, SERPIND1, LY6G6D, GBA3, MC5R, ESPNL, ADCY4,
MLH3, TIMM10, AFAP1L1, LRRIQ1, RNF214, CCNT2, SLC11A1, FBP1, TMEM229A, LMO1, NTNG2, MMP26, GCNT2, DENND3, WDR6, ANKRD65, KLHL28, OVGP1, UNC93A, ABRACL, IFT46, HRH4, PAXIP1, CCDC13, LCTL,
UAP1, NDUFA12, PYDC1, RARS2, UQCC6, ILRUN, SCRN1, MAPK14, TRIM52, EEF1AKMT3, SART3, CNOT3, BCAN, DYNLT2B, CAAP1, DHRSX, FAS, NLK, NCKIPSD, GPI, KAZN, KPNA2, NSMCE4A, NCAPD2, NUDT4B,
KLHL2, HPS4, GNAZ, MFAP3L, ZSWIM6, LOXL2, ANKEF1, CTSD, TSEN2, NOAZFP

Decreased expression (85):
CCNQ, TLR2, DTL, FES, ATP6V1G2, SPINT2, ZNF597, TRIL, VSTM2B, TAS2R30, RDH12, NRDE2, TDRD7, PLPPR2, ZNF589, ZNF582, RBM46, GRM2, RHBG, ARPP19, KBTBD12, CCZ1, MGMT, FBXW2, TRPC6,
CHADL, CPLANE2, CCN5, ZNF23, SPATA32, BMP8A, OR2AG2, OSTN, MEDAG, GTSF1, TOMM20L, SPINK6, IZUMO3, PCDHGC3, CIROZ, GPR22, GAB3, EBF3, NIM1K, PAG1, EFCAB3, GOLGA6C, ANXA1, FAM177B, LYL1,
DLL4, MOGAT3, CRTAM, SYCE3, LRRK2, RAD21, GGACT, TECTA, PLD6, SUSD6, CEP57L1, TRPM6, GPATCH4, TERF2IP, ANG, IL15RA, CNOT6L, APOE, ADSL, PRSS3, PDE6G, TIGD7, EPAS1, CD4, NLRC5,
SLC14A2, LIMD2, ZNF195, MRPL54, GGCT, PLPP7, SLC66A3, EIPR1, FBXO4, NUTM1

Set: NFIL3
nuclear factor, interleukin 3 regulated. The protein encoded by this gene is a transcriptional regulator that binds as a homodimer to activating transcription factor (ATF) sites in many cellular and viral promoters. The encoded protein represses PER1 and PER2 expression and therefore plays a role in the regulation of circadian rhythm. Three transcript variants encoding the same protein have been found for this gene. [provided by RefSeq, Feb 2014] (NCBI Entrez Gene Database, 4783)
